Organism: Homo sapiens
Source: Enrichr library LINCS L1000 Chem Pert
Set type: genes differentially expressed after treatment with a drug or compound
Resource: https://clue.io/

Up-regulated or higher (35):
INTS9, ZNF821, PAFAH1B3, SPICE1, DTNA, MAPK13, KDM4A, KBTBD2, KCNQ2, ZNF83, DNAJB2, KRIT1, KLF9, TRAK2, CEP104, MAPKAP1, IL16, MLEC, IGF1R, CCKBR, LOX, LIMK2, RB1, HAVCR1, KAT8,
SEC23A, MVB12B, LGALS8, KIRREL1, ARID4B, ITGBL1, WWC2, RBPMS, FSD1, NUDT18

Down-regulated or lower (35):
ABCF3 ACKR4 ADCK2 ADCY2 AKAP8L APMAP APOC4 ASGR2 ASH1L ASMT BRCA2 C19orf53 CASP2 CDC14B CEP83 CIB2 CLDN18 CLEC7A CTDP1 DAPK2 DNAJC2 DNAJC22 DPYD DYNC2LI1 EEF1D
EIF5A ENPP1 GRN HDLBP HSD17B12 MISP NPM1 NR2C2 NTRK2 TMEM230

Set: CPC015 ASC 24H-paroxetine hydrochloride-10.0
